CPC009 MCF7 24H-BRD-K56593336-10.0
Homo sapiens, Enrichr library LINCS L1000 Chem Pert

Set type: genes differentially expressed after treatment with a drug or compound
Resource: https://clue.io/

Up-regulated or higher (83):
ACSBG1, PROS1, ITFG2, LOXL1, HLF, AMZ2, SH3BP5, CNMD, CACNA1I, ANKRD12, H2BC4, CAPZA2, CASKIN2, RAD50, ZZEF1, LHCGR, ZZZ3, CCDC22, AMIGO2, BAIAP2, B3GALT1, GULP1, HEG1, ABCA1, AMACR,
AKR1C3, CAT, INKA2, AGRN, GOLGB1, APBB2, CLDN7, ASRGL1, KIF20A, PTK2B, CYLD, CENPS, ESR1, AHNAK, MBNL2, LYRM1, CBLB, TAF1A, SYNGR3, KANSL1L, CACFD1, SLC26A1, ERGIC3, DTL, GPC1,
CDHR1, USP14, KCNK7, EDEM3, HEBP1, SMC1A, KCNK1, EI24, APEH, BNC2, ERLIN1, ARHGAP25, CCNF, CCR3, ODR4, CD81, TMEM258, LAMB4, CLN3, POLD4, AASS, ANXA2P1, BTN3A3, ALDOB, EP300,
TMT1A, ASIC2, ATG9A, STAMBP, ATP2A2, HLTF, B9D2, ATP5MJ

Down-regulated or lower (54):
- ALDOA (aldolase, fructose-bisphosphate A)
- APBB2 (amyloid beta precursor protein binding family B member 2)
- ARID3B (AT-rich interaction domain 3B)
- ARID4B (AT-rich interaction domain 4B)
- ASIC3 (acid sensing ion channel subunit 3)
- ASPN (asporin)
- ASS1 (argininosuccinate synthase 1)
- ATN1 (atrophin 1)
- ATP6V0A1 (ATPase H+ transporting V0 subunit a1)
- ATP9A (ATPase phospholipid transporting 9A)
- ATRX (ATRX chromatin remodeler)
- BABAM2 (BRISC and BRCA1 A complex member 2)
- BEX4 (brain expressed X-linked 4)
- BMP1 (bone morphogenetic protein 1)
- CAPN9 (calpain 9)
- CD3E (CD3 epsilon subunit of T-cell receptor complex)
- CDK10 (cyclin dependent kinase 10)
- CEP57 (centrosomal protein 57)
- CLEC1B (C-type lectin domain family 1 member B)
- COL4A3 (collagen type IV alpha 3 chain)
- CPSF7 (cleavage and polyadenylation specific factor 7)
- CSNK1A1 (casein kinase 1 alpha 1)
- CTNND1 (catenin delta 1)
- DEFB1 (defensin beta 1)
- DNAJA2 (DnaJ heat shock protein family (Hsp40) member A2)
- DNMT1 (DNA methyltransferase 1)
- DUSP7 (dual specificity phosphatase 7)
- ECEL1 (endothelin converting enzyme like 1)
- FGA (fibrinogen alpha chain)
- GABBR2 (gamma-aminobutyric acid type B receptor subunit 2)
- GAPDH (glyceraldehyde-3-phosphate dehydrogenase)
- GM2A (ganglioside GM2 activator)
- IGHM (immunoglobulin heavy constant mu)
- IL1R1 (interleukin 1 receptor type 1)
- INO80B (INO80 complex subunit B)
- KIF3B (kinesin family member 3B)
- KLHL35 (kelch like family member 35)
- KNG1 (kininogen 1)
- LAMA4 (laminin subunit alpha 4)
- LSM14A (LSM14A mRNA processing body assembly factor)
- MARS1 (methionyl-tRNA synthetase 1)
- MTCL1 (microtubule crosslinking factor 1)
- NPY (neuropeptide Y)
- NRIP3 (nuclear receptor interacting protein 3)
- NRTN (neurturin)
- PHC1 (polyhomeotic homolog 1)
- QTGAL (queuosine-tRNA galactosyltransferase)
- RABEPK (Rab9 effector protein with kelch motifs)
- SFRP1 (secreted frizzled related protein 1)
- TLE1 (TLE family member 1, transcriptional corepressor)
- TM4SF1 (transmembrane 4 L six family member 1)
- WASF3 (WASP family member 3)
- WIPF2 (WAS/WASL interacting protein family member 2)
- ZNF10 (zinc finger protein 10)
